Organism: Homo sapiens
Source: Enrichr library LINCS L1000 Chem Pert
Set type: genes differentially expressed after treatment with a drug or compound
Resource: https://clue.io/

Up-regulated or higher (49):
ADGRG6 ALDH1A3 AMIGO2 APPBP2 ARHGAP29 ARHGEF12 CD9 CRISP3 CXCL2 DAB2 DIPK1A DMD EPCAM F2R FEZ2 FUT8 GATA6 GNG11 GPRC5A GPX1 GSTA1 HLA-DQA1 IFRD2 IGFBP7 IGL
IL6ST KRT19 LAMC1 LGR4 MAP4K4 MET MYC MYO6 PAPSS2 PBX1 PDCD4 PDZK1IP1 PIGP PRKAR2B PSD3 PXDN RBKS SELENOP SMAD3 TBC1D9B TFPI2 TKTL1 TSPAN4 VTCN1

Down-regulated or lower (30):
ACOT7, BCL2A1, BDH1, BZW2, CDC20, CHI3L1, CHPT1, EIF5, ETS2, FABP5, FGFR2, GAL, GAS7, GEM, GRWD1, HMOX1, ID3, IMPA2, LMO4, MUC4, NARS1, NOTCH3, PELI1, PHGDH, PKP1,
PTGDS, TAGLN, TAGLN2, TREM1, YWHAH

Set: LJP007 MCF7 24H-everolimus-1.11
